Organism: Homo sapiens
Source: Enrichr library LINCS L1000 Chem Pert
Set type: genes differentially expressed after treatment with a drug or compound
Resource: https://clue.io/

Up-regulated or higher (40):
ABCC6 ADH5 AKR1C3 AKT1 ANKRD12 ANO10 APOC4 APOO ASGR2 ATF4 AURKA BBX BIRC2 BRCA2 CA14 CCDC144A CCDC81 CD55 CD81 CDKN2D CDV3 CHN2 CIAO3 CLN3 DPF2
EP300 ERG GRN GTF2H3 H4C4 JPT2 NKAPD1 P4HTM PLS1 PLXNA1 PTK2B SIKE1 SLC22A1 SSTR3 TLCD3A

Down-regulated or lower (39):
AKR1A1, AMDHD2, AOX1, API5, ATF1, ATP2B3, CA5BP1, CEACAM5, CHML, COX7A2, COX7B, DKFZP434A062, DOCK6, DTNA, DTX2, GJB3, HNRNPH3, IMPDH1, ISG20L2, ITM2B, KCNC3, KIF18B, KRT31, MELK, MPP3,
MYC, NFIB, NPAS2, NTRK2, PCMT1, RASA1, SULT1E1, TAF6, TAFAZZIN, TAX1BP1, TRIB3, ZNF783, ZNHIT2, ZWILCH

Gene list: CPC012 PC3 6H-spb02303-10.0
